CPC013 HEPG2 6H-BRD-A10523515-10.0
Homo sapiens, Enrichr library LINCS L1000 Chem Pert

Set type: genes differentially expressed after treatment with a drug or compound
Resource: https://clue.io/

Up-regulated or higher (6):
CD74, CLN3, ABCA1, B4GALT1, IFNA2, TMEM267

Down-regulated or lower (10):
- AKR1C3 (aldo-keto reductase family 1 member C3)
- BAG3 (BAG cochaperone 3)
- CARMIL1 (capping protein regulator and myosin 1 linker 1)
- CCL5 (C-C motif chemokine ligand 5)
- DTX2 (deltex E3 ubiquitin ligase 2)
- GMFB (glia maturation factor beta)
- PSORS1C2 (psoriasis susceptibility 1 candidate 2)
- SH3BP5 (SH3 domain binding protein 5)
- SYTL2 (synaptotagmin like 2)
- TLE6 (TLE family member 6, subcortical maternal complex member)
